FOXA2
Homo sapiens, Harmonizome dataset CM4AI KOLF21J CRISPRi Gene Perturbation Atlas

forkhead box A2. This gene encodes a member of the forkhead class of DNA-binding proteins. These hepatocyte nuclear factors are transcriptional activators for liver-specific genes such as albumin and transthyretin, and they also interact with chromatin. Similar family members in mice have roles in the regulation of metabolism and in the differentiation of the pancreas and liver. This gene has been linked to sporadic cases of maturity-onset diabetes of the young. Transcript variants encoding different isoforms have been identified for this gene. [provided by RefSeq, Oct 2008] (NCBI Entrez Gene Database, 3170)

Set type: gene perturbation
Association: gene-gene perturbation associations by differential expression of gene A following perturbation of gene B
Measurement: gene expression by RNA-seq

Increased expression (202):
KLF17, ROBO4, ALOX15, SERPINA10, SLC46A3, GNLY, SPINK4, NANOS3, TRIM15, SLC6A1, CEMP1, SOX1, FAM3D, NRN1, WEE2, CFHR4, GJA3, OR5P2, HLF, LY86, DGAT2L6, GPR151, HORMAD1, FSCN2, CPB1,
ACVRL1, TAS2R10, SLC39A12, LGALS2, CPLX3, OR4D9, TDRD6, B3GALT1, C3orf22, IL5RA, GABRA6, SSTR3, GYPB, MFAP5, SLC9C2, CYP4F12, TPSD1, CYP7A1, DAO, LOC124903317, ALDOB, DDC, ST6GALNAC1, ST6GALNAC2, GPX2,
CCER2, LDB3, STX11, MISP3, SPACA9, CLXN, CATSPERH, SPATA31G1, ACKR5, CD8B2, RHEX, SERTM2, GLYATL1B, DNAAF6, PDC, TMPRSS4, FOXC2, SBSN, CDSN, APOBEC4, GDF10, NPIPB9, C10orf67, ANXA13, GOLGA6L4,
C7orf57, BLNK, SAMD11, DOK2, CFC1, GCSAM, ACE2, PXDC1, LRRC71, TAS1R1, IGF1R, PIK3CG, CHRNB3, FCN3, DPRX, CLRN1, CPSF4L, CYP1A2, ERICH6B, CPA5, APOC4, CLEC4D, MAMLD1, HHATL, BTNL3,
CIDEA, CEACAM16, KRT15, LRCOL1, ENDOU, CCL27, CH25H, UBQLNL, SYNE3, FOXE3, SHISA8, GSTA1, CCNI2, HMGB4, GPR143, C11orf42, ARHGAP40, ADAM18, WNT2, TEX26, DMRT1, GFRAL, MUC15, MUC17, ALOXE3,
KCNN4, IL1B, KISS1, ZNF80, CHIT1, ITGB3, ADRA2A, CDH26, FAM9B, ZNF804B, LRRC74B, HTR4, TMPRSS12, TMPRSS15, CYP4A22, KIAA1755, CELF3, LEP, FGF7, GPD1, IRX5, RNF224, FZD1, HAND1, C2orf66,
VTCN1, CROCC2, SPAG8, CARD9, RRAGD, TIAM2, CLYBL, AP2A2, TAB1, DRC11, ABCB1, CHFR, APOOL, S100PBP, ZNF892, H4C16, RCSD1, NOP9, TUB, DCPH1, LRRFIP1, ATXN10, SH3GL3, OPCML, B4GALNT1,
CHRND, ALPK2, APH1A, NCEH1, MYO16, VPS8, RAB14, AFP, RHOC, NLRP7, LOXL4, SLC16A6, COL11A2, IFIH1, CA7, VSTM2B, KAT2B, NCR1, SLCO6A1, HMGXB4, TULP4, ATXN7L3, TAFAZZIN, IL32, INCA1,
RAI14, RAD54L

Decreased expression (113):
CFAP141, CATSPERT, FAM216B, ADH6, THEMIS, LPO, TMEM151A, PSMA8, KCNH3, MMP3, SCN3B, ACKR3, C19orf67, LMO1, TTLL13, GPR33, CFAP52, C1QTNF1, LSM14A, ISM2, NDRG1, SPOCK2, CHADL, AP5S1, SPINK1,
SEMG1, GSDMA, IL1A, IGIP, CD53, DRD2, MTM1, CTAGE9, GBX2, DAW1, EVI2A, AQP4, BCO1, CHRNA6, ZNF703, COL17A1, ATP10B, CCDC24, MEOX2, LIN9, SMG7, UNC79, NABP1, ICE2, ZIC5,
LRATD1, LHX8, KLK8, REXO4, DNAJC11, SLC22A4, KCNJ12, LRRTM1, SLC5A8, SLC30A8, HSPB2, CPLX4, ZNF354C, CENPX, ROCK1, MIA2, GNG2, COX16, FAAP20, RNF167, PDAP1, C19orf47, C17orf114, FAM78A, SERTM1,
IGF2BP3, ACTR8, JAG2, NUTM2G, DDX43, GPR108, RPP14, FKBP9, REEP2, MRPS33, LDOC1, TRAF2, HDAC1, SCPEP1, KHDRBS1, TRMT10C, RAB40B, QRSL1, ZC3H11A, TNC, NUDT9, PSPN, LOC112694756, C4orf50, CSF1,
MID2, LRRC7, PIP5K1C, CGAS, ELK3, MTA1, TPGS2, ZNF566, PCBP1, PRR3, MFAP1, ZNF536, ATP5PD
